Organism: Homo sapiens
Source: Harmonizome dataset LINCS L1000 CMAP CRISPR Knockout Consensus Signatures
Set type: gene perturbation
Association: gene-gene associations by differential expression of gene A following perturbation of gene B
Measurement: gene expression by L1000 assay

Increased expression (250):
BMP4, S100A7, XPO7, KLK10, H2AC6, IFIT3, SERPINB5, IFI27, KRT14, WDR7, TNFSF10, GPRC5A, SERPINB9, CAPG, PI3, DEPP1, IFI6, S100A8, IFIT1, CASP2, MT1E, CHST15, LTF, BAMBI, S100A9,
FIS1, VAMP8, IL1RN, CCN2, SRC, KLK11, TM4SF1, H2BC5, CRYAB, ISG20, MZB1, EIF2S3, RSAD2, ADIRF, KRT5, IFIT5, MT1X, TMEM140, EIF5A, IFI44L, CARMIL1, FXYD3, XIC, JCHAIN, RCAN1,
KRT15, KRT6A, SPRR1B, IFITM1, TUBB2A, DNAJB9, PHLDA1, BHLHE41, HSPB1, SLC2A1, H1-2, OAS2, TPD52, IGFBP6, CD9, HERC5, HTRA1, TRIM29, CYP1B1, MYBPC1, CDKN1A, LY96, MT1G, ICAM2, ISG15,
ANXA1, SERPINA3, KRT6B, IRF1, CFB, TXNL1, BBOX1, CCNG2, GABRP, MT1H, KRT13, SSR3, MT2A, GPX1, FABP5, MX1, ITGB4, SPRR3, CNOT4, BTG2, SELE, MAFB, IFIT2, HSPA1A, MTUS1,
PITX3, RPS27L, DAXX, C1orf54, WASHC4, MALL, CSGALNACT1, TMBIM1, RELB, EFHD1, MCTP1, CYRIA, ATF3, POU2AF1, SLAMF7, SAT1, KLK6, GLUD1, PADI2, AOC1, RBM47, NCF2, SIRT3, OAS3, CSF2RB,
ACTB, SERPINB1, IFIH1, REEP5, TRIM16, SOX9, SH3BGR, RHCG, BANK1, STOM, SP110, S100P, TIMM22, KRT16, PLAAT3, MT1HL1, KRT17, COX7A1, CMAHP, MYO1C, SPTBN1, SERPINB2, GHITM, HNRNPL, S100A14,
CLU, PARP12, OPTN, BIK, ARMCX3, OASL, KRT23, SLC30A1, KIFAP3, ARMCX1, PDZK1IP1, CYBB, COX5B, AFF1, SLC2A10, STXBP2, GALNT1, IL15, MYOF, ADM, NT5C2, TARP, OAS1, CAV1, HLA-DQA1,
EFEMP1, STAT1, FN1, ZBTB18, RIOK3, CRYBG1, LST1, IFI44, GTF3A, TSPAN7, ELF5, SLPI, AQP1, ALOX5, AHNAK2, SAMD9, PPP2R2A, GIMAP4, CSRP2, H1-0, KYNU, TACSTD2, CLTB, PYCARD, COL11A1,
SLN, KLK12, RRAS, VPS4B, ATP6V1H, BBX, GM2A, XBP1, CLDN8, S100A2, CEPT1, HERC6, DSG3, SPRR1A, KLK13, VAMP5, PDCD4, MUC5B, ATG4A, CD38, DUSP5, LMBRD1, TSG101, CHPT1, RAB29,
UBE2L6, ARHGEF6, TPM2, PPL, ZBED2, CSTB, MAP1LC3B, BPGM, CTNNB1, CXCL10, AP3S1, CTBS, WBP1L, COPG1, APOL2, RABAC1, IRF7, ERG, LYPD3, TRIM22, LAMTOR3, CSTA, DSC2, IFI35, GIMAP6

Decreased expression (250):
RPS4Y1, MAP7, HS2ST1, BTBD3, PDGFRA, GOLGA8A, LGR4, FASN, PHACTR2, ENC1, AKAP8, TARDBP, FABP6, NBPF10, POSTN, SLIT2, SLC38A1, NELL2, DUSP2, ACTG2, SPRY2, COL4A5, INPP5A, SDC2, TNFRSF25,
ASRGL1, BEX1, KDM5D, UGT2B17, CCND2, KANK2, SPON1, SRSF6, CYTH1, PNN, SPRY1, PAFAH1B1, LGR5, PRKD3, MBOAT7, BCLAF1, HP, APBA2, TGFBI, GSTM3, DDAH1, SLC3A1, YEATS4, CDC42EP3, NPTX1,
AGT, CPE, PLXNA1, CADM1, NOTCH2NLA, GNA11, CACNA2D2, CD320, NCALD, C4BPA, GSTM2, SNX7, TIA1, HMGB3, LAPTM4B, MEIS2, AKAP7, NETO2, SLC25A6, APOA1, SPRED2, XYLT1, CLEC2B, AUTS2, CHKB,
REV3L, ZNF266, WNT5A, GSTM1, PLCB1, PLCXD1, CDH11, PPP1R2, GCH1, RPL10, PTGS2, HOPX, SCGB2A1, TMEM158, CTPS1, SFTPC, RBL2, UGT2B28, SIDT2, PRKCZ, ZNF83, IL13RA2, PIK3R1, RACGAP1, BCHE,
HCRT, TSPAN12, CACNB2, ISYNA1, NPTX2, PI4KA, PAEP, EIF4G1, QPCT, FBXO21, DMBT1, IGF1, EMID1, PRAME, FBXO11, FZD2, ARID4A, MPZL2, RAD51AP1, PTK2, SPC25, ALDH3A2, GPC3, CCNL2, DNMT1,
CDS1, SI, CAMP, PCSK1, CMTM6, SAXO6, OLFM1, CLCA1, NTS, SERPINF1, IFT81, TBC1D16, ACTL6A, WT1, TLE2, TRAF5, SMARCA1, HLA-DPA1, WFDC2, LAMA4, POLR2D, ARHGEF40, TNC, UTP18, BEX3,
LPCAT1, SPAG5, IRF8, GRIA2, POGLUT2, USP36, KCNK3, CHD1L, MECOM, SUB1, RERE, CERK, DGAT1, DLK1, RUSC1, SLC35E2B, CYP2A6, DLG1, STXBP6, ADARB1, AGAP1, NHS, VLDLR, CROCCP2, B3GNT1,
ATP8A1, PRELID3B, TRAF4, CRMP1, DNM1, APOB, EML4, H2AX, ADGRA3, CEBPA, LYZ, C7, RALGPS1, APMAP, CEMIP2, PTPRM, ACO1, SLC6A8, KANSL2, CHKA, PASK, IL1R1, NSMF, CAMKK2, SLC19A1,
PSRC1, SKI, HOXB6, EPCAM, THAP12, MEIS1, HOXB7, RAPSN, LIMA1, GNG12, ABCB6, APOC3, MAOA, CCL2, CDH2, EFNB3, TMEM204, LUC7L3, GABBR1, AURKB, IPO5, PCOLCE, DLGAP5, CHST1, TCF4,
KLHL23, COL4A1, MAD2L1, RHOBTB3, DGKZ, TOP2A, MMP2, DENND4B, CBX6, ZDHHC17, NUP107, SLC27A3, DPP3, PRKCB, GPM6A, PGC, HNRNPA1, ELAC2, NOTCH2, SCAF4, OPLAH, GPR161, SMTN, GNAO1, MAPK9

Set: HNF1B
HNF1 homeobox B. This gene encodes a member of the homeodomain-containing superfamily of transcription factors. The protein binds to DNA as either a homodimer, or a heterodimer with the related protein hepatocyte nuclear factor 1-alpha. The gene has been shown to function in nephron development, and regulates development of the embryonic pancreas. Mutations in this gene result in renal cysts and diabetes syndrome and noninsulin-dependent diabetes mellitus, and expression of this gene is altered in some types of cancer. Multiple transcript variants encoding different isoforms have been found for this gene.[provided by RefSeq, Sep 2009] (NCBI Entrez Gene Database, 6928)
Link: https://ncbi.nlm.nih.gov/gene/6928
